# MGS642 Human skel musc 20wk resistance training v control GSE47881

Organism: Homo sapiens
Source: Enrichr library SysMyo Muscle Gene Sets
Set type: genes differentially expressed in disease samples or models against controls
Resource: http://sys-myo.rhcloud.com/

Down-regulated or lower (8):
RP11-53O19.3, ZNF197, ARF1, CYP4B1, TOB2, ABLIM2, TBX15, IMPDH2

Study: GSE47881
